Organism: Homo sapiens
Source: Enrichr library L1000 Kinase and GPCR Perturbations
Set type: genes differentially expressed after knockdown, knockout, mutation or overexpression of the named gene
Resource: https://clue.io/

Up-regulated or higher (300):
DLGAP1, LOC254896, FGFR2, HYAL2, PNRC1, GH2, SLC4A5, CCL13, FAM32A, HIF3A, MIP, NXPE4, KLHL9, EMC7, SELENOP, GNRHR, AVPR1A, EPB41L4A, FOXJ1, ZNF224, PRKN, GPR52, C2orf42, DNM2, TACR1,
CRTAC1, SLC19A3, FGGY, PRPS1L1, OR1G1, PLAC1, ANGEL1, DNAH6, ARHGAP35, HSD17B11, IL1RAPL2, LINC00474, MGAT3, DNAJA4, AP2A2, TNFSF15, LOC399904, TRAPPC6A, ASCL3, CPT1A, ZBTB32, ZNF518A, LAMTOR5, IL33R, SYNJ1,
SPTBN5, EIF3A, THRB, FFAR3, MTNR1A, KCNMB3, CNIH1, IFNA21, ALOX15B, KLHL18, SLC17A9, GLP2R, PRDM5, RGR, METTL18, PSMD4, CRYGA, GFRA2, NACA, UROD, LRRC36, OTUD7B, AURKAIP1, POU2F2, UNC5C,
ITPA, ME3, ZNF253, APAF1, HR44, ECH1, PSMC1, TBC1D2B, CTNNA3, RREB1, CD244, PDE1B, VPS53, LOC51145, RADX, TRHR, PURG, LRRC3, CA5BP1, RNF40, ARHGEF11, EEF1A2, MMP27, TEX15, EDA,
LRRC47, GDF2, FAM149B1, POU3F3, VDAC1, RIMS1, SLC31A2, ATPAF2, KLHL28, GPLD1, SUGP1, SPAM1, INSL6, RUSF1, TAF1A, MCL1, NEK1, FAM204A, CROCC, NELFA, LCOR, ATG13, RXFP3, CDK2AP2, TAS2R16,
PARP11, IL18BP, LMBRD1, PDE1C, RCVRN, TLR6, KIR2DS3, DGCR11, ADAM2, PCDHA6, ULK4, ZNF451, MYO9B, KLF15, BBS9, ZNF335, MED7, ZNF839, NUP205, NOS2, CYP11A1, INSIG1, ZMYM1, RHCE, TLR4,
GAS8-AS1, GNB1L, MRPS22, C3orf18, ATRX, SCAND2P, TRPC7, SP140L, RPL24, NTN1, B3GALT1, SATB1, OR11A1, PACC1, GOLGA6A, SP140, FUT1, PTGER1, SYNGR4, RHOC, KIR2DL1, SMIM7, RPL13P5, WNT1, EZH1,
PCDHB6, OR10J1, ZBTB17, SEC14L5, TSC22D3, COX7A2, KLHL35, CLOCK, GREB1L, KXD1, SNTG2, CFAP74, EPS15L1, DDO, GDPD5, KCNIP2, TGFB2, ADAMTSL4, SUSD5, ST7L, ABHD8, PIH1D1, CDC50A, ACKR2, FSCN3,
ROS1, RNF8, RNGTT, IFNA2, RPS6KA5, ARMH3, GABRB2, PDE10A, AHSA1, STYXL1, KANK3, EYA3, BSDC1, KIAA0753, CEBPZ, GCNT4, HEATR6, ANP32CP, HBB, C2CD3, KEAP1, STATH, CMAHP, CASP10, SDHB,
CSTF1, MYO3A, STN1, SHOX, ZNF550, HERC2P3, CHAT, MEF2A, TPT1, GAR1, RALGPS2, GUF1, TRPV5, TAS2R13, ATXN3L, CALCR, EIF1, TMEM208, OR1E1, DCAF4, FRAT1, IGHA1, CNTLN, GPX5, CDKL2,
ELAC1, DNAJC13, ABHD18, RRH, CCDC30, INPP4A, OR7A10, PRPH2, COLQ, GABRQ, ALDOAP2, MBL1P, BPY2, MYL9, EFR3B, LRRC23, NEUROD4, SLC49A3, VPS37A, SERINC1, MYEF2, NPVF, MCOLN1, MAMLD1, TAS2R3,
GABRG2, PNPLA2, NR4A1, HOXB8, OR7A5, KCNA2, KCTD7, OR2H2, FBXO42, RPL23AP32, GML, UBE2D1, RPL30, ERVMER34-1, RBM26, SLC24A2, IBA57, MASP2, TREM1, DNAH2, SCO2, EFNA2, LZTR1, KRT19P2, LOC647070

Down-regulated or lower (300):
LINC00328, MOS, FBP2, CHMP1A, POLDIP3, ELK4, GNPDA1, E2F4, CSK, CACNG1, CLDN14, DPY19L1, WNT3, RITA1, SLC6A1, LOC646934, C9orf40, CCDC40, OR5I1, TRRAP, WDR4, SRC, SMARCAL1, H2BC14, POU3F4,
GPR25, MRPS16, INVS, PRR7, LOC57399, SCN7A, WRNIP1, PIK3R2, CATSPERG, VHL, DBT, TRIM66, GPT, GPATCH4, ANXA2, SPACA1, ATAD5, HIC1, LRRN2, ATP6V1F, CABP2, PTTG2, LBR, HTN3, UGT2B28,
OGG1, SIRT6, TONSL, MDM4, WASHC3, SPEG, RBPJL, CDK5RAP3, PRSS23, NAGK, SSTR5, CNGB1, GIPR, DGKE, NFRKB, BBLN, FEM1B, ID2B, SBF1, CBR1, ILK, CLASP1, CHRNA2, ATAD3A, PDGFB,
EXOSC4, FBXO21, ABCB6, GINS4, NOL10, POLG, NDUFAF5, ACTR1B, IGHG1, F2RL3, OGFR, KCNQ4, PYGB, H2AJ, MGRN1, MYH3, WASHC4, CACNA1A, CYP20A1, STAMBPL1, RAD21L1, DES, TG, PPIA, SAC3D1,
MAPK8IP2, UBOX5, CD28, DNAJB14, RECQL4, RIPPLY3, ZBTB7C, NCOA4, H1-1, SZRD1, USP39, HSD17B10, ADM2, COA1, ALOX12B, ZNF484, SORBS3, CAMK2A, LPAL2, RGSL1, USP49, MPL, AZGP1P1, VENTXP1, ZC3HAV1,
NDUFAF7, SLC12A3, ST8SIA4, ZNF668, ADAM15, JPH2, RIF1, SGCD, P2RX3, TMEFF1, ARID5A, ELMO2, RPS16, FGF6, GJA9, IGH, IRGC, SLC22A14, SLC19A1, RSRC1, ZFP37, ADRA1A, BRF1, TWF1, ID4,
JAK3, PCDHB17P, CPLX2, OR7E24, PCLAF, DLL3, SCNN1G, ZMYM5, NPAT, NHERF4, POGK, ZNF592, CACNB1, FETUB, HIF1AN, IMPG2, RASA3, RAPSN, SUZ12P1, KCNF1, PSMD2, SLC15A1, FAM120C, RERGL, INPP1,
FOLH1, CRHR2, THAP11, EPHA5, CCDC71, CIC, NCKIPSD, CSDC2, XYLB, VIPR2, BPNT1, RBX1, DNM1, SLC25A42, MVK, SLC50A1, ALPK1, ANK1, RPS15A, MAGEC3, EXOC5, AUNIP, PSMC5, PAGE4, PEG3,
KRT84, TARBP2, MRM1, GPR183, PSPN, RAD23A, SGCA, UQCRB, CEMP1, TRIM33, KLHL22, GP5, VRK1, ALDH7A1, H4C13, IFNA10, MTHFR, LYZL6, TWF2, NIN, SLC22A3, TEDAR, LOC100294145, OR3A2, BOP1,
RBP3, NPR1, CXCL5, RAP2A, LILRA2, CAVIN1, RPS18, GUCA1B, PAX3, BORA, PLA2R1, TRMT61A, DNAJC22, VSX1, IFNA6, FAM66D, RPS10, ILF3, TMEM94, SSRP1, TUBG2, RECQL5, UNC93A, ATP1B4, MASP1,
SRPK3, ABL2, H2BC3, FAIM2, MAGEB3, PPARA, CLPB, RPL3, FRMD8, COL7A1, AMDHD2, SNORA21, SLC28A3, DENND2D, NASP, NTN3, ATP2B3, TPH1, DCLK2, KNOP1, LMAN1L, FZR1, DAZAP1, CYP2R1, SLC25A13,
CCDC22, KRT35, HNRNPA3P1, CEND1, GPR157, BCL7C, CACNA1S, TIMM8A, PIAS2, WNT6, KNL1, SNRPG, OLAH, KAT2A, KRT8, HS3ST3B1, F7, CPSF1, TCP1, ZFPL1, GP2, PAPSS1, ARHGAP33, FKSG49, ARSD

Gene set: MAP2K4 knockdown 96h MCF7
